Organism: Homo sapiens
Source: Enrichr library Old CMAP
Set type: genes differentially expressed after treatment with a drug or compound
Resource: http://www.broadinstitute.org/cmap/

Up-regulated or higher (100):
MDM2, ANP32A, IFI6, SCAF4, UCHL1, TSNAXIP1, PMAIP1, ARL2BP, ZNF227, MYO1F, PLD3, CGREF1, SPRY2, RPS6KA6, SIT1, KCNQ3, INO80D, ELL, MAPK8, H2AC16, KRT17, RRS1, PPM1A, PLEKHG6, N4BP2L2,
RANBP3, DMC1, NDRG2, NACA, GNG7, NUP214, SPRY1, LPXN, SCUBE3, SLC22A17, KLF6, SLC8B1, MARCKS, CHAC1, APBB2, CA5BP1, NCF4, MIEF1, ADAM5, NR4A1, S100A13, DCTN1, HTR1E, CDC42EP1, MRPL17,
MAFF, ZSCAN12, TNFRSF12A, POU2F2, NDE1, HBS1L, ZNF814, ELOVL2, EGR1, ZFP36L2, VGF, EFNA3, CCZ1B, TNFAIP3, MST1, PRB1, KDM8, ZFP36L1, CALM1, ERN2, CD6, ZNF41, CNNM2, PLCB1, ATF3,
GADD45A, PCDH17, SLCO3A1, GAMT, LMNB1, G3BP1, AR, JUN, RASSF1, ZBTB1, MAP1B, OBI1, MCL1, ARHGDIA, CENPO, HMGB3P1, DEF6, ETAA1, SGCG, NFKBIL1, SLC67A1-AS, SNAI2, DMAC2, GOSR2, ZNF419

Down-regulated or lower (100):
ABCC4, ABHD18, ABTB2, ADAT1, ANKRD27, ARMCX1, ARRB1, ASAP2, ASPSCR1, ATAD2B, ATP11B, BCL9, C14orf132, CA11, CALCOCO1, CD2AP, CDK5RAP2, CENPI, CHMP7, CLASP1, CNKSR1, DBR1, DENND4C, DGKD, DHRS11,
DYRK4, EIF2S3, EOGT, FAAH, FBXW7, FHOD1, GATC, GINS4, GMPPA, GTF2H3, GUSBP3, H2AC14, HOXC11, HSD17B11, HSPA2, IREB2, KIAA0586, KIF3A, KIF3B, KIFAP3, L2HGDH, LAMB3, LARS1, LINC01963, LOC220594,
MED24, MEIS1, MICAL1, MPDZ, MYO1D, NBEAL2, NEDD4, NEIL3, NPFFR1, NUBPL, PAQR6, PHACTR4, POLH, PRKCD, QTRT1, RAB4B, RAD54L, RFWD3, RIPK1, RNFT2, SH2B3, SIDT1, SLC20A2, SLC25A40, SMARCAL1,
SPATS2, STAG3L1, STXBP3, SUZ12P1, SYNRG, TAP1, TBCCD1, TIMM50, TMPRSS3, TMUB2, TP53BP1, TPST2, TRIM16, TRMT2B, TXLNA, USP6, VPS39, WDR76, XKR8, XRCC2, XYLT2, YEATS2, ZFC3H1, ZNF652, ZNF721

Gene list: 8-azaguanine-1670
